Gene set: Cinacalcet_NCI-H661
Species: Homo sapiens
Database: Harmonizome dataset Tahoe Therapeutics Tahoe 100M Perturbation Atlas
Description: Cinacalcet perturbation in NCI-H661 cell line (Tahoe Therapeutics)
Set type: drug perturbation
Association: gene-drug perturbation associations by differential expression of gene following drug perturbation
Measurement: gene expression by RNA-seq

Increased expression (100):
- TSC22D2 (TSC22 domain family member 2)
- ZNF292 (zinc finger protein 292)
- PEG10 (paternally expressed 10)
- ACSL3 (acyl-CoA synthetase long chain family member 3)
- ITGAV (integrin subunit alpha V)
- ZFAND3 (zinc finger AN1-type containing 3)
- SUPT5H (SPT5 homolog, DSIF elongation factor subunit)
- SPAG9 (sperm associated antigen 9)
- CDC73 (cell division cycle 73)
- WDR43 (WD repeat domain 43)
- KMT2E (lysine methyltransferase 2E (inactive))
- RHEB (Ras homolog, mTORC1 binding)
- PDGFC (platelet derived growth factor C)
- ENAH (ENAH actin regulator)
- CRY1 (cryptochrome circadian regulator 1)
- TRA2A (transformer 2 alpha homolog)
- POLR2B (RNA polymerase II subunit B)
- PUM1 (pumilio RNA binding family member 1)
- ELF2 (E74 like ETS transcription factor 2)
- HNRNPU (heterogeneous nuclear ribonucleoprotein U)
- PDS5B (PDS5 cohesin associated factor B)
- PLPP1 (phospholipid phosphatase 1)
- RLF (RLF zinc finger)
- RBM39 (RNA binding motif protein 39)
- ZNF217 (zinc finger protein 217)
- MKLN1 (muskelin 1)
- NCOR1 (nuclear receptor corepressor 1)
- MB21D2 (Mab-21 domain containing 2)
- RPS6KC1 (ribosomal protein S6 kinase C1)
- YWHAE (tyrosine 3-monooxygenase/tryptophan 5-monooxygenase activation protein epsilon)
- FBXO11 (F-box protein 11)
- CTNNB1 (catenin beta 1)
- RPL3 (ribosomal protein L3)
- CAMTA1 (calmodulin binding transcription activator 1)
- PCBP2 (poly(rC) binding protein 2)
- STRN3 (striatin 3)
- HIF1A (hypoxia inducible factor 1 subunit alpha)
- NCKAP1 (NCK associated protein 1)
- DYRK1A (dual specificity tyrosine phosphorylation regulated kinase 1A)
- SMG7 (SMG7 nonsense mediated mRNA decay factor)
- MEMO1 (mediator of cell motility 1)
- FUBP1 (far upstream element binding protein 1)
- SF3B1 (splicing factor 3b subunit 1)
- KMT2C (lysine methyltransferase 2C)
- MAP4K4 (mitogen-activated protein kinase kinase kinase kinase 4)
- WASL (WASP like actin nucleation promoting factor)
- PRKDC (protein kinase, DNA-activated, catalytic subunit)
- GNAI3 (G protein subunit alpha i3)
- CPNE8 (copine 8)
- HDAC9 (histone deacetylase 9)
- TBC1D12 (TBC1 domain family member 12)
- MEF2A (myocyte enhancer factor 2A)
- CSE1L (chromosome segregation 1 like)
- CAPZA2 (capping actin protein of muscle Z-line subunit alpha 2)
- CXADR (CXADR cell adhesion molecule)
- LAMC1 (laminin subunit gamma 1)
- FOXP2 (forkhead box P2)
- PPP4R1 (protein phosphatase 4 regulatory subunit 1)
- KDM3A (lysine demethylase 3A)
- TAF1D (TATA-box binding protein associated factor, RNA polymerase I subunit D)
- XPR1 (xenotropic and polytropic retrovirus receptor 1)
- NUP153 (nucleoporin 153)
- ARIH1 (ariadne RBR E3 ubiquitin protein ligase 1)
- RIOK3 (RIO kinase 3)
- EEF1A1 (eukaryotic translation elongation factor 1 alpha 1)
- ZNF451 (zinc finger protein 451)
- APP (amyloid beta precursor protein)
- GRB2 (growth factor receptor bound protein 2)
- HNRNPDL (heterogeneous nuclear ribonucleoprotein D like)
- MDFIC (MyoD family inhibitor domain containing)
- QKI (QKI, KH domain containing RNA binding)
- HMGCS1 (3-hydroxy-3-methylglutaryl-CoA synthase 1)
- PTP4A2 (protein tyrosine phosphatase 4A2)
- NAMPT (nicotinamide phosphoribosyltransferase)
- ABL2 (ABL proto-oncogene 2, non-receptor tyrosine kinase)
- LUC7L2 (LUC7 like 2, pre-mRNA splicing factor)
- FIP1L1 (factor interacting with PAPOLA and CPSF1)
- FNDC3A (fibronectin type III domain containing 3A)
- VAPA (VAMP associated protein A)
- ODR4 (odr-4 GPCR localization factor homolog)
- ORC4 (origin recognition complex subunit 4)
- KPNA2 (karyopherin subunit alpha 2)
- ZNF711 (ZFX family zinc finger ZNF711)
- ATP5F1B (ATP synthase F1 subunit beta)
- FAM171B (family with sequence similarity 171 member B)
- TOP2A (DNA topoisomerase II alpha)
- SCAF4 (SR-related CTD associated factor 4)
- TMEM59 (transmembrane protein 59)
- SUCO (SUN domain containing ossification factor)
- TMEM87A (transmembrane protein 87A)
- CLASRP (CLK4 associating serine/arginine rich protein)
- KPNA1 (karyopherin subunit alpha 1)
- OSBPL9 (oxysterol binding protein like 9)
- ZNF207 (zinc finger protein 207)
- ARF1 (ARF GTPase 1)
- PSMD14 (proteasome 26S subunit, non-ATPase 14)
- BTAF1 (B-TFIID TATA-box binding protein associated factor 1)
- RASAL2 (RAS protein activator like 2)
- RERE (arginine-glutamic acid dipeptide repeats)
- SAFB (scaffold attachment factor B)

Decreased expression (100):
- VIM (vimentin)
- GAPDH (glyceraldehyde-3-phosphate dehydrogenase)
- TMSB10 (thymosin beta 10)
- COL11A1 (collagen type XI alpha 1 chain)
- CADM2 (cell adhesion molecule 2)
- HSP90AA1 (heat shock protein 90 alpha family class A member 1)
- HSP90B1 (heat shock protein 90 beta family member 1)
- PTMA (prothymosin alpha)
- ERBB4 (erb-b2 receptor tyrosine kinase 4)
- RPS6 (ribosomal protein S6)
- MEIS2 (Meis homeobox 2)
- RPL12 (ribosomal protein L12)
- IMMP2L (inner mitochondrial membrane peptidase subunit 2)
- RPS8 (ribosomal protein S8)
- RPL23 (ribosomal protein L23)
- CTNNA2 (catenin alpha 2)
- RBMS3 (RNA binding motif single stranded interacting protein 3)
- DST (dystonin)
- CDH6 (cadherin 6)
- RPS16 (ribosomal protein S16)
- RPLP1 (ribosomal protein lateral stalk subunit P1)
- DOCK5 (dedicator of cytokinesis 5)
- PDE4D (phosphodiesterase 4D)
- NPAS3 (neuronal PAS domain protein 3)
- COL5A2 (collagen type V alpha 2 chain)
- UACA (uveal autoantigen with coiled-coil domains and ankyrin repeats)
- RPL19 (ribosomal protein L19)
- LDHA (lactate dehydrogenase A)
- RACK1 (receptor for activated C kinase 1)
- ANKRD12 (ankyrin repeat domain 12)
- NTM (neurotrimin)
- RPL37 (ribosomal protein L37)
- PGK1 (phosphoglycerate kinase 1)
- TPT1 (tumor protein, translationally-controlled 1)
- P4HA1 (prolyl 4-hydroxylase subunit alpha 1)
- PCDH9 (protocadherin 9)
- TNRC6B (trinucleotide repeat containing adaptor 6B)
- HMGB1 (high mobility group box 1)
- ACTG1 (actin gamma 1)
- RPL36 (ribosomal protein L36)
- RPS12 (ribosomal protein S12)
- MKI67 (marker of proliferation Ki-67)
- RPS3 (ribosomal protein S3)
- RPL35A (ribosomal protein L35a)
- GNAS (GNAS complex locus)
- PCDH7 (protocadherin 7)
- CNRIP1 (cannabinoid receptor interacting protein 1)
- CUX1 (cut like homeobox 1)
- BAZ1A (bromodomain adjacent to zinc finger domain 1A)
- CSNK1A1 (casein kinase 1 alpha 1)
- PARD3B (par-3 family cell polarity regulator beta)
- NEBL (nebulette)
- ADGRV1 (adhesion G protein-coupled receptor V1)
- WNK1 (WNK lysine deficient protein kinase 1)
- RPL37A (ribosomal protein L37a)
- GALNTL6 (polypeptide N-acetylgalactosaminyltransferase like 6)
- RPL9 (ribosomal protein L9)
- GBE1 (1,4-alpha-glucan branching enzyme 1)
- RPL11 (ribosomal protein L11)
- RAI1 (retinoic acid induced 1)
- SNX6 (sorting nexin 6)
- MBD5 (methyl-CpG binding domain protein 5)
- RPL5 (ribosomal protein L5)
- RAD51B (RAD51 paralog B)
- TENM3 (teneurin transmembrane protein 3)
- RPS24 (ribosomal protein S24)
- RPS14 (ribosomal protein S14)
- RPS19 (ribosomal protein S19)
- RPL31 (ribosomal protein L31)
- HSPB1 (heat shock protein family B (small) member 1)
- AKAP12 (A-kinase anchoring protein 12)
- PPP1R12A (protein phosphatase 1 regulatory subunit 12A)
- RPLP0 (ribosomal protein lateral stalk subunit P0)
- RAB31 (RAB31, member RAS oncogene family)
- FTL (ferritin light chain)
- RPL28 (ribosomal protein L28)
- FN1 (fibronectin 1)
- RALGAPA1 (Ral GTPase activating protein catalytic subunit alpha 1)
- GJA1 (gap junction protein alpha 1)
- RPLP2 (ribosomal protein lateral stalk subunit P2)
- CTNNA3 (catenin alpha 3)
- VPS13B (vacuolar protein sorting 13 homolog B)
- AKAP9 (A-kinase anchoring protein 9)
- BPTF (bromodomain PHD finger transcription factor)
- HS3ST5 (heparan sulfate-glucosamine 3-sulfotransferase 5)
- ZSWIM6 (zinc finger SWIM-type containing 6)
- SYT1 (synaptotagmin 1)
- HECTD1 (HECT domain E3 ubiquitin protein ligase 1)
- RPL26 (ribosomal protein L26)
- MACF1 (microtubule actin crosslinking factor 1)
- ATXN1 (ataxin 1)
- SSH2 (slingshot protein phosphatase 2)
- PCLO (piccolo presynaptic cytomatrix protein)
- RPS21 (ribosomal protein S21)
- KTN1 (kinectin 1)
- NBEAL1 (neurobeachin like 1)
- MT2A (metallothionein 2A)
- RPS27A (ribosomal protein S27a)
- PDIA3 (protein disulfide isomerase family A member 3)
- TENM2 (teneurin transmembrane protein 2)
